Organism: Mus musculus
Source: Enrichr library Drug Perturbations from GEO 2014
Set type: genes differentially expressed after treatment with a drug or compound
Resource: http://www.ncbi.nlm.nih.gov/geo/

Up-regulated or higher (1372):
Tsc22d1, Rps19, Scp2, Ddx5, Prdx4, Eps15, Carhsp1, Myl12b, Eif2b2, B4galt3, Hdac6, Cct4, Ctsd, Psma4, Top2a, Bsg, Pdgfra, Serpine2, Cdc34, Rack1, Usp32, Hacd4, Snrpd2, Rpl5, Mfsd12,
H2-D1, Cyp39a1, Rps4x, Ube2t, Suds3, Prss23, Ccni, Lancl1, Cct7, Vamp4, Ppm1g, Agfg1, Rpl14, Marcksl1, Wnk1, Ankrd13c, Ndufab1, Cited2, Rnf5, Eif3k, Ap3s1, Prmt2, Rasal2, Haus4, Ypel5,
Ccnd2, Med30, Rps24, Sqor, Vdac2, BB115446, Emb, Zwint, Ppp2r1a, Iftap, Bub1b, Taf13, Ndufb11, Myl12a, Rps18-ps6, Gulp1, Eif3f, Cfap418, Slc26a7, Tm4sf1, Bicc1, Mrpl28, Rps8, Snx10, Tpd52l1,
Ube2a, Ndufa1, Asns, Gdi1, Retreg1, 9530068E07Rik, Sesn1, Gba1, Gstm1, Polr1d, Mif, Wfs1, M6pr, Rab3b, Plaat3, Ctnnal1, Tubb4b, F2r, H2-L, Mrpl52, Prdx2, Rpl24, Mapkap1, Atp6ap2, Rps21,
Adam9, Arpc5, Hsph1, Lamtor5, Tspan31, Haghl, Kdm1a, Uba1, Fnbp1l, Diras2, Dpysl3, Taldo1, Mapt, Arl6, Qars1, Eif4b, Atp5mc3, Nus1, Sox4, Dhx40, Mrpl43, Gapdh, Tle5, Gm10221, Htatip2,
Lamb1, Cdkn1b, Id2, Odc1, Serinc1, Mycbp, Atp5pf, Mt1, Slc25a30, Hsd17b4, Gpsm2, Polr1c, Idh3a, Prdx3, Ankrd29, Dnajb6, Pmm1, Zhx1, Gabarapl1, Pfn2, Mmd, Vps53, Nuf2, Spc25, Cdc42ep3,
Rap1b, Fuca1, H2az2, Chp1, Dhx32, Eeig2, G3bp2, Frrs1, Tspan9, Cox7c, Efr3a, Trappc1, Clybl, Samd9l, Tmem64, Strbp, Pitpnm1, Bub1, Pigf, Parvb, Arhgap11a, Adk, Hpcal1, Ing1, Xpo1,
Tomm20, Ube2b, Rpl27, Hsbp1, Scaf11, Msrb1, Basp1, Tma7, Kifap3, Rpl36, Ccnd3, Ptgs1, Pdcd10, Bola2, Tcp1, Pfkp, Ift27, Bace1, Hspa8, Cst3, Plin3, Cd9, Mvb12a, Axl, Pdhb,
Rpl21, Snu13, Maoa, Crk, Mrpl51, Mapk1, Hsd17b11, Bckdhb, Mtdh, Ppp1ca, Ipo5, Scrn1, MARC2, Imp3, Anp32e, Ptprs, Trappc2b, Xtbd1, Ap2s1, Lgmn, H3f3a, Rps12-ps24, Prepl, Selenop, Avpi1,
Eif5a, Srrm2, Maf1, Dynll2, Swi5, Gprc5a, Nol7, Tmsb10, Atp11a, Ccdc50, Nln, LOC100044627, Scpep1, Polr2b, Snrpe, Wasf1, Nadk2, Tm9sf2, Ube2v1, Pawr, Plagl1, Rps20, Bbx, Rps18, Bdnf,
Fbln2, Cox20, Skap2, Clip3, Sulf2, Bahd1, Grem2, C1s1, Hs2st1, Zfp326, Jund, Calm3, C1galt1, Gnai2, Malat1, Ctsh, Rtca, Kif22, Rpl37rt, Vps28, Tmem37, Galm, Rpl26, Abca5, Atp6v1f,
Eif3e, Gm4354, Metrn, Tinagl1, Gng10, Myef2, Coro1b, Vipas39, Map1lc3b, Polr2i, Mpzl1, Rpl10, Ghitm, Pitrm1, Hnrnpa0, Aqp1, Gpx4, Itga6, Eif3h, Slc29a1, Tmsb4x, Slc44a1, Kif16b, Dennd5a, Dpcd,
Gm9790, Eif3l, Rnd3, Ndufb10, Grina, Actr1a, Laptm4b, Fam162a, Epb41l3, Ndufb9, Nop10, BB656631, Golm2, Vps41, Specc1, Cs, Syn1, Isoc1, Ifitm2, Cox6b1, Tspyl1, Fstl1, Ogt, Ccdc107, Hikeshi,
Chchd3, Gyg1, Cuedc2, Fam168a, Ap2a2, Copg2, Rflnb, St3gal5, Thy1, Sh3glb1, Pam16, Derl1, Ift80, Snx2, Dusp14, Prkaca, Tcf19, Tulp3, Ptch1, Ppp3r1, Arpp19, Pebp1, Enah, Map1lc3a, Itprid2,
Ndufa6, Desi2, Slc25a12, Atp5f1c, Serpinb1a, Rpl37a, Psma2, Cd81, Ccnb2, Tmbim6, Trp63, Cd302, Trnp1, Nipsnap1, Txndc17, Srp9, Sdhb, Nudt4, Tspo, Ndufa12, Ndufb7, Pkd2, Etnk1, Oxr1, Rnps1,
A130040M12Rik, Dync1i2, Rnase4, Mrpl2, Dctn3, Ndufa3, Dynlt1a, Khdrbs1, Rps29, Ttc21b, AV174022, Vps29, Mtpn, Bub3, Rnf141, B3GNT1, Ccdc124, Edf1, Grb14, Tmem106c, Cbx3, Gm10335, Adgrl1, Stk25, Tex30,
Gtf2ird1, Me1, Cox8a, Clint1, Yaf2, Tjp2, Wbp1, Anp32a, Mxi1, Atp6v1c1, Psmd14, Klf4, Rpl18, Tubb5, Extl2, Osbpl8, Rps5, Itpr3, Cldn1, Stbd1, Eif3c, Jag1, Gltp, Cox6c, Selenom,
Pld3, Nisch, Adh5, Creg1, Gm17669, Pid1, Etfa, Acadm, Aldh18a1, Abhd17a, Slc25a1, Dstn, Magi3, Lipa, Myh9, Rab13, Tmem9b, Ube2e3, Zc2hc1a, Tpp1, Nt5dc2, Ube2c, Pitpna, Coxfa4l3, Far1,
Dip2a, Cdk2ap2, Nubpl, Pbxip1, Cit, Kifbp, Sptbn1, Sh3bgrl, Nicn1, Ermp1, Osr1, Sat1, Col1a1, Fbh1, Taf10, Abcd3, Tmem50b, Cttnbp2nl, Klhdc8a, Rps28, Atp6v0d1, Idnk, Nek7, Snrpg, Tvp23b,
Nudt9, Rtraf, Nptn, Cstb, Fh1, Gm6756, Cks1b, Tmed4, Prdx6, Rab3d, Psma7, Pnkd, Syap1, Klf3, Etfdh, Lrp10, Prnp, Ctnnb1, Crlf1, Mzt2, Arl3, Ptgfrn, Plekhb2, Pi4k2b, Snap47,
Usp39, Ubxn1, Tmem86a, H2ax, Elob, Pkp4, Gm16409, Rbbp4, Acbd5, Ginm1, Pafah2, Saraf, Skic8, Col4a1, Nf2, Hspa4l, Adgra3, Nid2, Afap1l2, Ostm1, Glmp, Ecm1, Cox7a2, Thbd, Gm8096,
Rpl6, Gm13363, St6gal1, Pcca, Hnrnpk, Tmem132a, Psat1, Arf3, Txnrd1, Glg1, Etfrf1, GM4694, Ndufb6, Ola1, Tmem160, Rpa3, Ift22, Cmc2, Mrpl14, Pkp2, Nid1, Ahcyl2, Cd109, Klhl5, Ndufc2,
Cd34, Psmd1, Smarcd2, Atp5f1d, Rps6ka2, Glrx, H3f3b, Poc1b, Lamp2, Tpr, Gnb5, Efhd2, Acyp1, Gkap1, Kazald1, Itm2c, Fam171b, Cfl1, Tiparp, Vapa, Tmem47, Dnajc15, Cdkn3, Ndufa5, Gm10269,
Rpl15, Cpne3, Igbp1, Skil, Spp1, Mocs2, H2ac23, Ndufv1, Fam174a, Gmds, Klhdc9, BG064946, Lyplal1, Ptpn1, Mrpl4, Tmem176b, E430024C06RIK, Nit1, Mettl26, Npepps, Cacna1g, Hmg20b, Bnip3, Atp6v1g1, Slc38a10,
Rgs10, Tmem259, Blvra, Ank3, Afdn, Hdac1, Fam117b, Fam219a, Dynlt3, Naaa, BC094435, Ebag9, Rbx1, Commd3, Septin8, Kdm5b, Gng5, Dnpep, Marcks, Thbs1, Rfk, Vat1, Psmb3, Mrpl30, Naca,
Ppp3ca, Mrpl13, Gsdme, 4921524J17Rik, Stk17b, Unc119, Ezr, Tmed10, Pisd-ps1, Ugp2, Eif4e, Sh3bgrl3, Sdhc, Ptgr1, Phb2, Idh1, Asnsd1, Arhgap29, Mrpl24, Cops6, Cox6a1, Mlf2, Ube2h, Chchd7, Kiz,
C78339, Pmp22, Eif3d, Dut, Dnajc8, Hmgn1, Esyt1, Hebp2, Fdft1, Pdpn, Ndufs4, Cpe, S100a10, Raet1e, B230354K17Rik, Cd248, Ly6e, Rnf181, Pcnp, Tcn2, Chmp5, Aldoa, Tacc1, Wnt6, Arpc5l,
Rps17, Ggh, Crip2, Odf2, Pak1, Galk2, Fam234a, Cycs, Rell1, Nat2, Uqcrfs1, Pdia3, Vps4b, Tecr, Tnfaip1, Pex13, Xdh, Sord, Twf1, Dazap2, Ppp1r14b, Ubb-ps, Akap12, Eif4h, Secisbp2l, Hk1,
Cdk5, Acot7, Rpl31, Ppp1r14c, 1810009A15Rik, Ro60, Jpt1, Gsn, Atp5mk, Palm, Rab28, Plod2, Spin1, Txndc16, Phf10, Ndufa13, Fkbp3, Clstn1, Tax1bp1, Abcg2, AI642124, Dnajb4, Nusap1, Nmt2, Igf2bp2,
Ccnh, Ifit2, Tpi1, Ahcyl1, Ncam1, Cct2, Reep3, Rps16-ps2, Asah1, Cndp2, Sdhaf4, Ssbp2, Snapin, LOC100504949, Tmtc4, Fau, Sec11c, Ndufb5, Itm2b, Hipk2, Prr13, Gm12481, Lrp11, Gas2l3, Hopx,
Asf1b, Sos1, Rps15, Tfb1m, Rpl13a, Gdi2, Ndufs5, Pcbp4, Mcfd2, Cpd, Tubb2b, Pdcd4, Ccdc90b, Hnrnpab, Akr1b10, Naga, Zfand6, Chmp2b, Hint1, Rpl8, Vldlr, Pdk3, Eef1b2, Csrp1, Plpp2,
Ndufa2, H2-T22, Coxfa4, Sri, Sun2, Eid1, Pisd-ps3, Rps6ka3, Gpc1, Nbeal1, Pfdn5, Nck2, Usp3, Manf, Rrp1, Ext2, Rnaset2a, Akr1b1, Gstp1, Cryz, Tead2, Vta1, 2810025M15Rik, Rtn3, Ywhae,
Pla2g7, Sptan1, Prelid1, Add3, Minpp1, Pgrmc1, Atox1, Tmx4, Ahr, Rps14, Aldh2, Dbi, B230219D22Rik, Micos10, Heca, Vcan, Ncaph, Gsta4, Atp6v1a, App, Ints6, Ergic3, Atp13a3, Cdc50a, Atp6v0b,
Pcyox1, Arpc3, Dock7, Tubg1, Vma21, Romo1, Rps7, Tfpi, Nqo1, Mt2, Atl2, Slc66a3, Ptprn, Apeh, Atp6v1e1, Tspyl4, Eloc, Rplp2, Fip1l1, Ndufa11, Gpi1, Nbea, Cyp1b1, Glul, Abhd4,
Cox19, Rnf187, Hmgb3, Ttc13, Ftl2-ps, Pisd, Flot2, Zcrb1, Cntn1, Elovl5, Bcap31, R3hdm1, Dlg1, Klhdc10, Bpgm, Dusp3, Mrpl39, Zfp277, Sgcb, Sumo1, Vti1b, Hadhb, Asf1a, Arl6ip1, Gm5805,
Rwdd1, Sh3glb2, Ninj1, Uqcc5, Mgst3, Tor1aip2, Ephb6, Pde6d, Isca2, Paics, Cnot7, Chmp4b, Rhod, Mknk2, Blvrb, Gpr137b-ps, Pdcd5, Cox17, Hadh, Mapre2, Filip1l, Tubb3, Cmc1, Gpc4, Spag9,
Dag1, Gclc, 3110073H01Rik, Cnep1r1, Csnk2b, Tmem218, Bag6, Pwwp3b, Hmox2, Macrod1, Tm7sf3, Usp22, Zfp622, Mcm7, Rida, Dnajc10, Galnt2, Anxa6, Srp14, Gstt1, Mfsd1, Serpinb6a, Tbcd, Rab3ip, Cttn,
Zdhhc6, Col4a5, Papss1, Cox5a, Cetn2, Ubc, Uxs1, Sod1, Mycbp2, Psma5, Pigs, Tuba4a, Rpsa, Egr1, Melk, Npc2, Ap1s2, Snapc2, Mturn, Calm2, Drap1, Immp1l, Ly6c2, Stk4, Atrnl1,
Capn6, Katnb1, Ctsl, Hmgn5, Pgk1, Ephx1, Cenpf, Prune2, Tgfbi, Evi5, Naxe, Rsrc1, Man2b1, Akr1a1, Hsd17b8, Ube2i, Capza2, Nav1, Fyn, Chchd6, Tmem184c, Dixdc1, Cpt1a, Acadl, Stx6,
Cast, Prps1, Bmpr2, Mrpl42, Wdr6, Morn2, Exoc4, Manea, Akap11, Ptn, Hacd3, Kctd17, Gas6, Srsf6, Cdca3, Pla2g4a, Stx7, Ctnnbl1, Cfap36, H2aj, Tmem88, Pygb, Rps13-ps5, Kif5b, Acat1,
Syngr2, Micos13, H1f10, Gfus, Nsmce4a, Col8a2, Sap30, Snai2, Ctsb, Myh10, Hsd17b10, Bbln, Dpy19l1, Oaz1, Prkacb, Kntc1, Hmga1b, Rpl23a, Nudc, Fam117a, Col11a1, Tspan3, Ndrg4, Phgdh, Prdx1,
Igf2r, Enpep, Maf, Bex3, Fkbp4, Sub1, Zfand4, Actr10, BB167055, Slc48a1, Map2k1, Dda1, Reck, Xpr1, Prdx5, Atp5pd, Lta4h, Sf3b5, Gm3150, Ndufv2, Trim2, Psme4, Fam120a, Calm1, Ift57,
Cxxc5, Fxyd5, Micu1, Mdh2, Chst1, Gstm5, Plat, Ywhab, Wdr26, Metap1, Gatm, Mtch1, Rogdi, 5031439G07Rik, Svbp, Pja2, Eno3, Ralgps2, Lsm5, Cds2, Tbca, Bnip3l, Kdelr2, Atp5po, Mcee,
Armcx3, Hspa13, Pten, Cldn25, Uqcrh, Klhl7, Ttll1, Mindy3, Atp5f1a, Lrpap1, Eif1, Prkg2, Cks2, Cryzl1, Anxa3, Api5, Ctxn1, Bpnt2, Idh2, Mrpl41, Rnaseh2c, Dock9, Ndfip1, Pdcd6ip, Ptma,
Crip1, Zfas1, Nrn1, Cops9, Rps27rt, Tmem256, Ddah1, Armcx2, Ddah2, Zfp706, Txnip, Lamp1, Ormdl1, Castor2, Igsf8, Marchf6, Mff, Rad23b, Gm2a, Nedd8, Ccng2, Ftl1, Pttg1, Stmn1, Hax1,
Vdac1, Tubb2a, Plxnb2, Rpl31-ps17, Rpl39-ps1, Tmem60, S100a6, Lrrc17, Hexb, Dctn6, Gng12, Mindy2, Cd164, Cyc1, Adprh, Sesn3, Sbf2, Tmem106b, Btbd1, Pdpk1, Galnt12, Urod, Septin5, Fscn1, H2az1,
Cox4i1, Rps10, Slc25a39, Qpct, Ube2d2a, Emc2, Arl5a, Cenpp, Rsph3b, Gnb2, Sirt2, Rab5if, Gsto1, Rbis, Ndufs2, Bri3bp, Tomm40l, Polr2f, LOC100503055, Trp53bp1, Rpl34, Ogdh, Mreg, Gnb4, Rab11a,
Cox7a2l, Cox5b, Id1, Ubald2, Mapre3, Atp5if1, Prkar1a, Dcxr, Mex3d, Smc4, Pip4p1, Relch, Shkbp1, Stom, Suco, Cnp, Get1, Rbpj, BQ176330, Eif4e3, Dipk1a, Zfp52, Ndufb4c, Med28, Uqcrq,
Rps11, Apoo, Higd2a, Eya1, Anln, Sdc3, Reep5, Mfge8, Fgfrl1, Ppp1r11, St13, Rpl32, Rpl17-ps10, Trib2, Gspt1, G6pdx, Spop, Chchd2, Acap2, Pfkm, Npdc1, Itfg1, Ubqln1, Ppm1b, Sdc1,
Dcun1d4, Iah1, Tmed2, Rpl13, Golm1, Rpl35, Aph1b, Tamalin, Tjp1, Rpl10a, Fryl, 1435872_AT, Cops2, Nbr1, Ndufv3, Cnih1, Rybp, Gchfr, Hmgn3, Csrp2, Rpl18a, Slc44a2, Rpa1, Ubl3, Celf5,
Tspan6, Pdlim1, Atp6v0c, Ptges, Rpl38, Atp6v0e, Ppp1cc, Igsf3, Osbpl9, Akr1b8, Ilk, Tmem50a, Clta, Cdon, Haus1, Rab18, Tnk2, H3f5, Rras, Fam135a, Suclg1, Zfp946, Thbs3, Rpl23, Srpk2,
Zfp148, Cotl1, Asrgl1, Smim8, Snx14, Pgam1, Cpsf6, Sbno1, Got2, Uba52, Cavin2, Arglu1, Dap, H2bc24, Cbx4, Nr2f1, Rhoq, Ddt, Insig2, Nsg1, Rpl28, Jak1, Mtres1, Bag2, S100a13,
AV000840, Sars1, Kxd1, Gna11, Zfp526, Skp1, Tmem167, Marchf2, Ly6a, Polr2j, Hspb1, Cuta, Htra1, Mpnd, Gabarapl2, Cisd1, Ncaph2, Cstf2, Cebpb, B2m, Atp6v1d, Stxbp1, Cdk9, Rpl9, Akirin1,
Grcc10, Rnasek, Rpl22, Ppme1, Gm10774, Chchd2l2, Fbxw11, Men1, Psmb7, Synj2bp, Mapk3, Gabbr1, Oga, Ndufa8, Antkmt, Sf1, Cetn4, Atraid, Id4, Rpl17-ps9, Paip2b, Gm7334, Fam111a, H2-K1, ADSS,
Ctsz, Selenow, Grn, LOC100048117, Rac1, Nherf1, Fam3c, Gns, Rnf26, Sun1, Prim1, Mdh1, Tes, Tmbim4, Dram1, Rpl7, Tbcb, Isg20, Tm2d2, Ndufa10, Kras

Set: valproic acid mus musculus gpl1261 gds3002 chdir
Study: GDS3002
